# LJP006 A375 24H-PHA-793887-0.12

Organism: Homo sapiens
Source: Enrichr library LINCS L1000 Chem Pert
Set type: genes differentially expressed after treatment with a drug or compound
Resource: https://clue.io/

Up-regulated or higher (96):
TIGAR, OPN3, GOLGA8B, FABP5, FZD6, H2BC12, KRT18, SOX9, H1-2, JPT1, ICAM3, CD55, ANXA5, H2BC6, CCL5, FADD, TAP1, DUSP1, SLC25A4, FABP4, HPGD, AKR1B10, ISG15, SLC12A2, ARG2,
KIAA0485, ABLIM1, MT2A, MACF1, H2BC7, SFN, ATP6V1D, SLC46A3, ANKRD10, S100A11, DUSP6, CD59, PLAC8, S100A10, PNMA1, F2RL1, TM4SF1, H4C8, ARL14, TUBB2A, CD52, H2BC9, H2BC10, GDF15, DHRS2,
TGFBR3, PDLIM5, TLR4, SERPINB5, FHL1, CDKN1A, FHL2, SRGN, CCR7, GAGE3, SLC20A1, STAT1, LPIN1, NID2, H2BC5, RGS2, AKAP12, ATF3, H2BC4, H2BC12L, CTTN, DUSP5, TMEM158, SESN1, JAG1,
GOLM1, PEG10, HSPA1A, DUOX2, POSTN, PHLDA2, GOLGA8A, ETNK1, NFIB, H3C10, IGF1R, PRKACB, PLA2G2A, TRIM36, PRSS3, COL4A1, CBR3, PTGER4, KLF2, H2AC6, HYOU1

Down-regulated or lower (72):
- ESR1 (estrogen receptor 1)
- DLK1 (delta like non-canonical Notch ligand 1)
- TIMP3 (TIMP metallopeptidase inhibitor 3)
- STMN1 (stathmin 1)
- KLK8 (kallikrein related peptidase 8)
- FGFR3 (fibroblast growth factor receptor 3)
- APOM (apolipoprotein M)
- KLK11 (kallikrein related peptidase 11)
- BMP2 (bone morphogenetic protein 2)
- TRIM13 (tripartite motif containing 13)
- NELL2 (neural EGFL like 2)
- H4C3 (H4 clustered histone 3)
- HMGB1 (high mobility group box 1)
- SMC4 (structural maintenance of chromosomes 4)
- MYLK (myosin light chain kinase)
- SCGB1A1 (secretoglobin family 1A member 1)
- RGCC (regulator of cell cycle)
- MT1M (metallothionein 1M)
- KIF20A (kinesin family member 20A)
- ELANE (elastase, neutrophil expressed)
- CRTAP (cartilage associated protein)
- POLE2 (DNA polymerase epsilon 2, accessory subunit)
- DDIT4 (DNA damage inducible transcript 4)
- GPSM2 (G protein signaling modulator 2)
- TPSAB1 (tryptase alpha/beta 1)
- USP6NL (USP6 N-terminal like)
- MAP7 (microtubule associated protein 7)
- RPS5 (ribosomal protein S5)
- CIT (citron rho-interacting serine/threonine kinase)
- PLP2 (proteolipid protein 2)
- CCNA2 (cyclin A2)
- PAN2 (poly(A) specific ribonuclease subunit PAN2)
- SLC25A6 (solute carrier family 25 member 6)
- INSIG1 (insulin induced gene 1)
- ATP5MC2 (ATP synthase membrane subunit c locus 2)
- FBN2 (fibrillin 2)
- MSLN (mesothelin)
- IGF2BP3 (insulin like growth factor 2 mRNA binding protein 3)
- DMAC2L (distal membrane arm assembly component 2 like)
- LBR (lamin B receptor)
- LTF (lactotransferrin)
- BIRC5 (baculoviral IAP repeat containing 5)
- CDK1 (cyclin dependent kinase 1)
- FOLR1 (folate receptor alpha)
- CLEC5A (C-type lectin domain containing 5A)
- PLCB1 (phospholipase C beta 1)
- CDK14 (cyclin dependent kinase 14)
- GLUL (glutamate-ammonia ligase)
- MYB (MYB proto-oncogene, transcription factor)
- AUTS2 (activator of transcription and developmental regulator AUTS2)
- MUC16 (mucin 16, cell surface associated)
- SNHG32 (small nucleolar RNA host gene 32)
- U2SURP (U2 snRNP associated SURP domain containing)
- NIBAN1 (niban apoptosis regulator 1)
- SYT1 (synaptotagmin 1)
- SORBS2 (sorbin and SH3 domain containing 2)
- AZU1 (azurocidin 1)
- SPARC (secreted protein acidic and cysteine rich)
- MS4A3 (membrane spanning 4-domains A3)
- SORL1 (sortilin related receptor 1)
- MME (membrane metalloendopeptidase)
- TPSB2 (tryptase beta 2)
- SELENBP1 (selenium binding protein 1)
- PRG2 (proteoglycan 2, pro eosinophil major basic protein)
- RNASE2 (ribonuclease A family member 2)
- COG2 (component of oligomeric golgi complex 2)
- PAH (phenylalanine hydroxylase)
- TOX (thymocyte selection associated high mobility group box)
- PENK (proenkephalin)
- SYNCRIP (synaptotagmin binding cytoplasmic RNA interacting protein)
- PCCB (propionyl-CoA carboxylase subunit beta)
- CLC (Charcot-Leyden crystal galectin)
